Alpelisib_SW 900
Homo sapiens, Harmonizome dataset Tahoe Therapeutics Tahoe 100M Perturbation Atlas

Alpelisib perturbation in SW 900 cell line (Tahoe Therapeutics)

Set type: drug perturbation
Association: gene-drug perturbation associations by differential expression of gene following drug perturbation
Measurement: gene expression by RNA-seq

Increased expression (100):
GAPDH, EXT1, ZSWIM6, CRIM1, PLOD2, ATP2B1, FNDC3B, CANX, ASPH, ANKRD28, APLP2, SVIL, SMAD3, HIVEP2, SEPTIN9, TBC1D8, ERO1A, HNRNPA2B1, TXNIP, NR3C1, RICTOR, MBNL1, SEMA4A, FAT1, CAMK1D,
DSCAM, PTK2, EMP1, NPAS2, LTBP1, PLCB1, SFTPA2, ITGA2, YWHAZ, ATXN1, ATF6, RFX2, SIK3, AGPAT4, ELL2, INTS6, PABPC1, NAMPT, MKLN1, FOSB, SMYD3, NFATC2, FOS, HSP90AB1, SPTBN1,
YBX3, GPATCH2L, MT2A, P4HB, WAC, ABL2, AFF1, SLC2A3, PCBP2, TOP1, SHB, RERE, ARIH1, RNF145, SUCO, COPA, NPM1, ABLIM1, GALNT2, CTBP2, IL6ST, HELZ, SIRT1, EPS8, SGMS2,
CXCL8, FNDC3A, CLIP2, MGAT5, ADAM17, PPP1R15A, NHS, PRKAR1A, NFKBIA, NXN, AHR, AGO2, AKAP13, EREG, HSPA8, TENT2, PDLIM5, GBE1, MAPKAPK2, CTNNB1, HUWE1, GFPT1, PELI1, MYO10, P4HA1

Decreased expression (100):
CYP1B1 TMSB10 HMGA2 NRG1 HLA-B PTMA TPT1 SOX4 PTGS2 FTL SCD ZFP36L1 ACTG1 TMSB4X SQSTM1 NDRG1 S100A6 FN1 PLIN2 RPL35A IFI27 TMEM165 RAI14 HSP90B1 RPL31
AKAP12 ZMYND8 SERPINE2 RPL37A ABCA1 MRPS6 ITGA1 RPS29 IGFBP3 FAM20C KLHL5 HLA-A SOS1 SYT1 RPL38 NPC1 IER3 OSMR IRF2BP2 GNAS SLC25A37 DNAH5 RASSF8 RPS27A VIM
EIF1 LAMB3 RPS21 CTSD RPL9 RRBP1 RPS6 TAS2R14 EFNA5 RPS24 ACSL4 RPL26 HPCAL1 SLC35F3 ENO1 FRMD4A ENO2 LOC102724023 RPS8 IGFBP5 RPL37 FAM114A1 CADM1 S100A9 SLC5A3
GLIS3 SMOX AOPEP CP SFRP1 HNRNPH1 WSB1 TM4SF1 NT5C2 IFI16 RPS3 RPL11 RPL36 RPL34 RTN4 RUNX2 S100A10 RPS25 P4HA2 NAV1 IL6 SREBF2 RPLP2 CD163L1 GADD45A
